Organism: Homo sapiens
Source: Enrichr library LINCS L1000 Chem Pert
Set type: genes differentially expressed after treatment with a drug or compound
Resource: https://clue.io/

Up-regulated or higher (74):
ACAN, AJAP1, ANKRD27, APOE, ASB1, ATAD2, ATP5MJ, BFSP2, C1orf116, C2CD2, CA5BP1, CALCRL, CAPN9, CCND2, CD2BP2, CD80, CD84, CD86, CNIH1, CNTLN, COL5A1, CTTN, DAXX, DPM3, EI24,
FCAR, FERMT2, GRK3, GUCA2B, H2AZ2, H2BC4, HDAC2, HROB, ITGAE, KAT8, LSM14A, LYRM1, MYDGF, MYL9, NQO2, NR0B1, ODR4, OXA1L, OXCT1, P4HA2, PIK3R3, PLEKHH3, POLR1HASP, PPBP, PSME2,
PTPN21, STAT5B, SZRD1, TAF7L, TFDP1, TIMM17B, TM2D3, ZNF586, ZNF783, ZNF79, ZNF839, ZNF84, ZNF93, ZNHIT1, ZNHIT2, ZNHIT3, ZNHIT6, ZP2, ZPBP, ZRSR2, ZSCAN12, ZSCAN16, ZYX, ZZEF1

Down-regulated or lower (46):
- CABIN1 (calcineurin binding protein 1)
- ATP6V1E1 (ATPase H+ transporting V1 subunit E1)
- ANKRD12 (ankyrin repeat domain 12)
- GPR137 (G protein-coupled receptor 137)
- FTSJ1 (FtsJ RNA 2'-O-methyltransferase 1)
- KIF17 (kinesin family member 17)
- ACSBG1 (acyl-CoA synthetase bubblegum family member 1)
- CASKIN2 (CASK interacting protein 2)
- ZXDC (ZXD family zinc finger C)
- CORIN (corin, serine peptidase)
- IFNA2 (interferon alpha 2)
- CLN3 (CLN3 lysosomal/endosomal transmembrane protein, battenin)
- MATCAP2 (microtubule associated tyrosine carboxypeptidase 2)
- IGFBP1 (insulin like growth factor binding protein 1)
- IFT81 (intraflagellar transport 81)
- SMNDC1 (survival motor neuron domain containing 1)
- KCND3 (potassium voltage-gated channel subfamily D member 3)
- CYP1A1 (cytochrome P450 family 1 subfamily A member 1)
- TCP11L1 (t-complex 11 like 1)
- BMP1 (bone morphogenetic protein 1)
- APEH (acylaminoacyl-peptide hydrolase)
- RPAP1 (RNA polymerase II associated protein 1)
- METTL4 (methyltransferase 4, N6-adenosine)
- MBNL2 (muscleblind like splicing regulator 2)
- ACAA2 (acetyl-CoA acyltransferase 2)
- ZXDB (zinc finger X-linked duplicated B)
- CRB1 (crumbs cell polarity complex component 1)
- ARHGAP19 (Rho GTPase activating protein 19)
- RAB11B (RAB11B, member RAS oncogene family)
- ADAMTS7 (ADAM metallopeptidase with thrombospondin type 1 motif 7)
- ADAMTS8 (ADAM metallopeptidase with thrombospondin type 1 motif 8)
- ZWINT (ZW10 interacting kinetochore protein)
- ZWILCH (zwilch kinetochore protein)
- GRM2 (glutamate metabotropic receptor 2)
- COBLL1 (cordon-bleu WH2 repeat protein like 1)
- NOC2L (NOC2 like nucleolar associated transcriptional repressor)
- NIPSNAP1 (nipsnap homolog 1)
- ITGA5 (integrin subunit alpha 5)
- GPC1 (glypican 1)
- DPYSL4 (dihydropyrimidinase like 4)
- UBE3C (ubiquitin protein ligase E3C)
- TENT4A (terminal nucleotidyltransferase 4A)
- COCH (cochlin)
- CD81 (CD81 molecule)
- EP300 (EP300 lysine acetyltransferase)
- DDX19A (DEAD-box helicase 19A)

Set: CPC009 VCAP 24H-BRD-K14939371-10.0
